LJP006 MCF10A 3H-AT-7519-0.37
Homo sapiens, Enrichr library LINCS L1000 Chem Pert

Set type: genes differentially expressed after treatment with a drug or compound
Resource: https://clue.io/

Up-regulated or higher (62):
- ACAT1 (acetyl-CoA acetyltransferase 1)
- AIF1 (allograft inflammatory factor 1)
- ALDH5A1 (aldehyde dehydrogenase 5 family member A1)
- ALOX5AP (arachidonate 5-lipoxygenase activating protein)
- BACE2 (beta-secretase 2)
- BEX1 (brain expressed X-linked 1)
- C3 (complement C3)
- CDH2 (cadherin 2)
- CFB (complement factor B)
- CKB (creatine kinase B)
- CLDN10 (claudin 10)
- CTTN (cortactin)
- CXCL8 (C-X-C motif chemokine ligand 8)
- CYP1B1 (cytochrome P450 family 1 subfamily B member 1)
- EGR1 (early growth response 1)
- ENO2 (enolase 2)
- EPCAM (epithelial cell adhesion molecule)
- EPHB2 (EPH receptor B2)
- F8 (coagulation factor VIII)
- FAM171A1 (family with sequence similarity 171 member A1)
- FBXO2 (F-box protein 2)
- FGF13 (fibroblast growth factor 13)
- FGG (fibrinogen gamma chain)
- FOLR1 (folate receptor alpha)
- FYB1 (FYN binding protein 1)
- GPNMB (glycoprotein nmb)
- GPX3 (glutathione peroxidase 3)
- GSN (gelsolin)
- HP (haptoglobin)
- ITGA7 (integrin subunit alpha 7)
- ITM2A (integral membrane protein 2A)
- LAMC1 (laminin subunit gamma 1)
- LGALS3BP (galectin 3 binding protein)
- MAP1B (microtubule associated protein 1B)
- MMP9 (matrix metallopeptidase 9)
- NEFL (neurofilament light chain)
- NME4 (NME/NM23 nucleoside diphosphate kinase 4)
- PCSK6 (proprotein convertase subtilisin/kexin type 6)
- PHYH (phytanoyl-CoA 2-hydroxylase)
- PIEZO2 (piezo type mechanosensitive ion channel component 2)
- PLCB4 (phospholipase C beta 4)
- PLEKHB1 (pleckstrin homology domain containing B1)
- PPM1H (protein phosphatase, Mg2+/Mn2+ dependent 1H)
- PTPRC (protein tyrosine phosphatase receptor type C)
- QDPR (quinoid dihydropteridine reductase)
- QPCT (glutaminyl-peptide cyclotransferase)
- RBKS (ribokinase)
- RELN (reelin)
- RGS4 (regulator of G protein signaling 4)
- SDC2 (syndecan 2)
- SELL (selectin L)
- SERPINB6 (serpin family B member 6)
- SH3BGR (SH3 domain binding glutamate rich protein)
- SLC27A2 (solute carrier family 27 member 2)
- SNAP25 (synaptosome associated protein 25)
- SORD (sorbitol dehydrogenase)
- SPARCL1 (SPARC like 1)
- SST (somatostatin)
- TMBIM6 (transmembrane BAX inhibitor motif containing 6)
- TSPAN13 (tetraspanin 13)
- TSPAN6 (tetraspanin 6)
- TSPAN7 (tetraspanin 7)

Down-regulated or lower (77):
AREG, ARL4C, ARNT2, AURKA, CA2, CASP10, CASP8AP2, CCNE2, CCNF, CDC20, CDCA4, CDK5R1, CDKN1B, CEBPB, CEBPD, CHD9, CKAP4, CRYBG1, CSRNP2, DDIT4, DIPK1A, DNAJB1, DUSP4, DUSP5, DUSP6,
EIF5, EXT1, FHL1, GPSM2, HMGA2, HSPA6, IGHM, INAVA, ISG20L2, JADE2, JCHAIN, KCTD5, KLK5, KRT15, KRT7, KRT81, LHX2, LRIF1, LYPD3, MAT2A, MMD, NEDD9, NFIL3, NT5E, ORC1,
OSR2, PAPSS2, PDE4B, PDGFA, PRPF4, RAB38, RGS2, SCGB1D2, SCGB2A1, SCGB2A2, SDC1, SLC30A1, SLC38A1, SOCS1, SOX4, TBC1D31, TFAP2A, TFAP2C, TGFBR2, TGFBR3, TNFRSF1A, TRIB3, TXLNA, ZEB1, ZFP36L2,
ZHX2, ZNF232
